# LJP006 BT20 24H-linifanib-10

Organism: Homo sapiens
Source: Enrichr library LINCS L1000 Chem Pert
Set type: genes differentially expressed after treatment with a drug or compound
Resource: https://clue.io/

Up-regulated or higher (176):
SKP1 COL6A1 AGO2 RNF11 TNFAIP8 PPBP CD59 DDHD2 IDI1 ATP1B1 SLC25A37 SNRK LTF PDE2A TSPAN7 TFPI TSC22D3 CCL20 RNF138 WAC TMEM70 SELENBP1 SNN IL1R1 RYBP
SNAI2 SERPINF1 ALAS2 FOXJ3 SFN PITPNC1 BAG3 RNASE1 NRGN SDC2 PRNP ACP3 CLEC2B CXCL13 MSX1 FAM20B FKBP1A AQP9 HBD IFITM1 ITGA6 KIF5B CXCL8 NEFH LYZ
GLRX THUMPD1 H2AC8 SCUBE2 ENPP2 SERPINB2 FBXO7 MICAL2 WIF1 MAPKAPK2 CFLAR SPARC PCBP2 PSMD12 GLUL LPAR6 SELENOP MAP3K7CL IL1RN ATF5 CLIC4 NDRG1 H2BC8 COL3A1 LAMP5
JAG1 STOM MMP9 CHI3L1 GMPR CXCL3 FBXO11 GSN MUC4 CSRP2 EZH2 ACSL3 C1orf115 USP12 DYRK1A STK17A A2M ENDOD1 IDS AKAP8L GABPB1 SFPQ UBE2N MKRN1 TRAF5
MEX3C TXNIP CPE AMD1 SERINC5 BANK1 TSPAN13 PTGDS GPR88 NUP50 ATP2B1 CDK17 WT1 CSTA H2AC6 KLF10 FASTKD5 HNRNPH3 MARCKSL1 RAC1 ACKR1 ARPP21 SPARCL1 MAP2K1 HSPA13
NUP58 F8 PSAP ANPEP BCL2A1 NRIP3 STXBP6 TUBB2A JARID2 EMP1 KLHL7 SERPINB7 GPM6B ANKHD1 COL1A2 CXCL14 AKIRIN1 HIC2 PF4 CHPT1 GPNMB RDH11 GRB14 CPM IL33R
HK1 SLC7A11 HBB BCL6 CALB1 YES1 IL6R ARPP19 CDKN1A H2BC12L AURKA OGA HLA-DQA1 BCL7B PRKAR2B CST3 ATP6V0B IGFBP2 USP7 WDR47 CKB PTHLH COL6A2 ETS2 CA1
STEAP1

Down-regulated or lower (142):
ABCC3 ACD ADGRG1 AKR1C3 AMIGO2 AMOTL2 ANXA4 ARFIP2 ASCC3 BASP1 BAZ1A BHLHE41 C2CD5 C3 C6orf120 CCN1 CD24 CD44 CDC25B CEP15 COA3 COA4 COG4 COMT COPS6
COQ9 CPD CX3CR1 CYP1B1 DDX17 DERA DESI1 DKK3 DNPH1 DUSP5 EFEMP1 EGFR EMG1 FAM216A FCGBP FGFR2 FHOD3 FNDC3B FOXF2 FTH1 GALE GAS1 GATA3 GATM GPX2
GSTK1 GYG1 HEG1 HOPX IGFBP6 IPO4 IRS1 IRS2 ITGB4 JADE2 KRT18 KRT7 LAMA4 LAPTM4B LRP10 LXN MAF MANSC1 MAP7 MBNL2 MEA1 MEIS1 MGP MRPL12 MRPL17
MRPL3 MRPL57 MRPS16 MSRB1 MTO1 MYL6B MYOF NAV2 NDUFAF3 NDUFS6 NIPSNAP1 NQO1 NT5E ORAI3 ORMDL2 OXLD1 PCMT1 PDE6D PEX6 PFKP PGM1 PLAAT3 PLS1 PLSCR3 POP4
POP5 PPARG PPIC PPL PRORP PTP4A1 PYCARD RHOD RNF128 RTL8C RUVBL1 RUVBL2 RWDD2B RXYLT1 SERPINE2 SF3B3 SFRP1 SFRP4 SLC3A1 SPG11 SPINK2 STRA13 TAF10 TFPI2 TGM2
THTPA TIMM17B TIMM9 TNS3 TOM1L1 TOX3 TP53I3 TPD52L1 TRIM16 TRIM2 TRIP13 TRIP6 UBE2A UPK3B VCAN WDR13 ZIC1
